# USP33

Organism: Homo sapiens
Source: Harmonizome dataset CM4AI KOLF21J CRISPRi Gene Perturbation Atlas
Set type: gene perturbation
Association: gene-gene perturbation associations by differential expression of gene A following perturbation of gene B
Measurement: gene expression by RNA-seq

ubiquitin specific peptidase 33. This gene encodes a deubiquinating enzyme important in a variety of processes, including Slit-dependent cell migration and beta-2 adrenergic receptor signaling. The protein is negatively regulated through ubiquitination by von Hippel-Lindau tumor protein (VHL). Alternative splicing results in multiple transcript variants and protein isoforms. [provided by RefSeq, Jun 2012] (NCBI Entrez Gene Database, 23032)

Increased expression (220):
CHRNG, TM4SF20, DUSP10, KCNJ9, ARHGAP36, GABRA4, GPR22, CA9, SFTPB, SFTPD, PKD1L1, PCDHB6, SLC26A4, NIPSNAP3B, HPCAL4, SPAM1, PLIN4, SPINK6, CYP2E1, BTK, CD160, CACNG1, FSCN3, GLRA3, SPAG6,
SLC10A4, RAMP3, GPT, RHOJ, FXYD2, ACADL, PSD2, NPC1L1, SERTM1, RTP4, CPB1, FOXL2NB, CRIP1, OXT, BFSP2, AVP, PRDM12, CYP27B1, MYL3, IRX1, ZNF503, PNMA8C, APOBEC3G, ABCC12, TRIM34,
ASB9, RASD1, LGSN, WNT9B, PNPLA1, HAL, DUSP9, VGLL2, H4C14, HJV, CCDC198, TMEM276, CCN3, ROPN1L, ST6GALNAC2, GPX5, GPR34, FGFBP1, VCX3A, VCX3B, TNFSF13B, PCDHA5, ZNF436, OR2A25, FPR1,
GPR75, HLF, PDE6G, CEMP1, SNX20, TRIM60, GTSF1, BARX2, CCR4, EXOC3L4, FAM186A, SLC9A2, MYH15, TLR9, CBLN3, DNAJC5G, ITGBL1, NPFFR1, SLC11A1, SNX31, CAGE1, LIME1, ALS2CL, P2RX2, SFRP5,
INHA, IL21R, MBOAT4, KCNK7, KCNK9, CEBPE, BTNL2, PABPC4L, SPATA45, CXCR6, KLK4, CFAP47, GBX2, ETV3L, PATL2, NPM2, VMO1, GOLGA8K, MZB1, UPK1A, GPRC6A, SERPINB2, SVOP, PTPN22, CALR3,
COL9A2, RBM24, FCRLB, IP6K3, TYMP, PLA2G4B, ZMYND15, SPNS3, TTC36, ARGFX, SUN3, MSLN, CARD9, SYTL3, MAEL, DGAT2, CLPSL1, APOL6, TICAM1, TRPM2, ZBED6, TGM4, CD226, GLRA1, MSANTD1,
OPN1SW, NEUROD2, PRAM1, LRRC51, TFPT, ECE2, NACAD, FANCG, TCP10L, DNAJC1, LCA5L, GTF2IRD2B, SGMS2, CEACAM19, CYP4X1, LMTK1, KCNE3, VRK1, OR2F1, CFAP119, LMBR1, PRH1-TAS2R14, FAM81A, SEMA4C, LRRC49,
ARSK, KCTD16, MMP21, PIK3IP1, CD70, KNOP1, FGF11, MSRB3, HTRA2, MEOX2, CHRNA9, ARHGAP12, TWIST2, EOLA1, UPK2, GPR137C, ABHD2, ATP2C1, ABHD13, ZNF721, EIF2AK3, TSFM, EID2, SPATC1L, ZNF641,
MAT2B, CHM, JPT2, EPB41, TTYH3, LDB1, MZT2B, NPDC1, AAMDC, BCAR1, LETM2, FBXO28, NIPBL, PTK7, TMEM45A, RB1CC1, TYW1, RSF1, SLC33A1, ZNF462

Decreased expression (117):
- SLC47A1 (solute carrier family 47 member 1)
- HTR1E (5-hydroxytryptamine receptor 1E)
- TIFA (TRAF interacting protein with forkhead associated domain)
- SAXO1 (stabilizer of axonemal microtubules 1)
- P2RY11 (purinergic receptor P2Y11)
- ARC (activity regulated cytoskeleton associated protein)
- NALCN (sodium leak channel, non-selective)
- AMACR (alpha-methylacyl-CoA racemase)
- UNC5C (unc-5 netrin receptor C)
- MAPK7 (mitogen-activated protein kinase 7)
- AFP (alpha fetoprotein)
- PTPN6 (protein tyrosine phosphatase non-receptor type 6)
- ACTL6B (actin like 6B)
- SERF1A (small EDRK-rich factor 1A)
- BRINP3 (BMP/retinoic acid inducible neural specific 3)
- TERB1 (telomere repeat binding bouquet formation protein 1)
- STOML1 (stomatin like 1)
- DIO1 (iodothyronine deiodinase 1)
- KISS1R (KISS1 receptor)
- REM2 (RRAD and GEM like GTPase 2)
- DHRS2 (dehydrogenase/reductase 2)
- MADCAM1 (mucosal vascular addressin cell adhesion molecule 1)
- TMEM278 (transmembrane protein 278)
- CCDC60 (coiled-coil domain containing 60)
- ERN2 (endoplasmic reticulum to nucleus signaling 2)
- RUNDC3A (RUN domain containing 3A)
- BCAN (brevican)
- FAM133A (family with sequence similarity 133 member A)
- BBS12 (Bardet-Biedl syndrome 12)
- ACTA2 (actin alpha 2, smooth muscle)
- GAPDHS (glyceraldehyde-3-phosphate dehydrogenase, spermatogenic)
- TSGA10IP (testis specific 10 interacting protein)
- ZNF221 (zinc finger protein 221)
- FDXACB1 (ferredoxin-fold anticodon binding domain containing 1)
- NCAN (neurocan)
- TAS2R30 (taste 2 receptor member 30)
- LTC4S (leukotriene C4 synthase)
- GABRB2 (gamma-aminobutyric acid type A receptor subunit beta2)
- TNMD (tenomodulin)
- WDR72 (WD repeat domain 72)
- FES (FES proto-oncogene, tyrosine kinase)
- FCMR (Fc mu receptor)
- HSD17B1 (hydroxysteroid 17-beta dehydrogenase 1)
- KLF9 (KLF transcription factor 9)
- NAP1L5 (nucleosome assembly protein 1 like 5)
- CISH (cytokine inducible SH2 containing protein)
- DNAH6 (dynein axonemal heavy chain 6)
- EFCAB5 (EF-hand calcium binding domain 5)
- C11orf42 (chromosome 11 open reading frame 42)
- KCNA3 (potassium voltage-gated channel subfamily A member 3)
- DERA (deoxyribose-phosphate aldolase)
- EI24 (EI24 autophagy associated transmembrane protein)
- TRPC5 (transient receptor potential cation channel subfamily C member 5)
- ANKRA2 (ankyrin repeat family A member 2)
- ZSWIM3 (zinc finger SWIM-type containing 3)
- LYRM9 (LYR motif containing 9)
- FOXK2 (forkhead box K2)
- CYSTM1 (cysteine rich transmembrane module containing 1)
- BTF3 (basic transcription factor 3)
- NDRG2 (NDRG family member 2)
- ZDHHC20 (zDHHC palmitoyltransferase 20)
- MCRIP2 (MAPK regulated corepressor interacting protein 2)
- NCEH1 (neutral cholesterol ester hydrolase 1)
- ZNF121 (zinc finger protein 121)
- SYT12 (synaptotagmin 12)
- TFAM (transcription factor A, mitochondrial)
- KIAA0513 (KIAA0513)
- SLC38A7 (solute carrier family 38 member 7)
- TAC3 (tachykinin precursor 3)
- KXD1 (KxDL motif containing 1)
- GOLGA3 (golgin A3)
- WDR20 (WD repeat domain 20)
- TSPAN3 (tetraspanin 3)
- PIGN (phosphatidylinositol glycan anchor biosynthesis class N)
- PPM1D (protein phosphatase, Mg2+/Mn2+ dependent 1D)
- MLST8 (MTOR associated protein MLST8)
- SPTLC1 (serine palmitoyltransferase long chain base subunit 1)
- RARS1 (arginyl-tRNA synthetase 1)
- EME2 (essential meiotic structure-specific endonuclease subunit 2)
- RXRB (retinoid X receptor beta)
- BSN (bassoon presynaptic cytomatrix protein)
- TGFB3 (transforming growth factor beta 3)
- GPRC5C (G protein-coupled receptor class C group 5 member C)
- SALL4 (spalt like transcription factor 4)
- TRAP1 (TNF receptor associated protein 1)
- CACNA1E (calcium voltage-gated channel subunit alpha1 E)
- HSF2BP (heat shock transcription factor 2 binding protein)
- FSTL5 (follistatin like 5)
- EYA2 (EYA transcriptional coactivator and phosphatase 2)
- RASAL1 (RAS protein activator like 1)
- SNRPE (small nuclear ribonucleoprotein polypeptide E)
- SLITRK4 (SLIT and NTRK like family member 4)
- CHCHD10 (coiled-coil-helix-coiled-coil-helix domain containing 10)
- TMEM17 (transmembrane protein 17)
- MAP7D3 (MAP7 domain containing 3)
- ADAM9 (ADAM metallopeptidase domain 9)
- PTEN (phosphatase and tensin homolog)
- DRC4 (dynein regulatory complex subunit 4)
- PKN1 (protein kinase N1)
- DOT1L (DOT1 like histone lysine methyltransferase)
- ELP1 (elongator acetyltransferase complex subunit 1)
- GLRX5 (glutaredoxin 5)
- NLGN1 (neuroligin 1)
- CBARP (CACN subunit beta associated regulatory protein)
- COA4 (cytochrome c oxidase assembly factor 4 homolog)
- GALR1 (galanin receptor 1)
- MANBA (mannosidase beta)
- PHACTR1 (phosphatase and actin regulator 1)
- NR3C2 (nuclear receptor subfamily 3 group C member 2)
- LEPROTL1 (leptin receptor overlapping transcript like 1)
- SLC39A1 (solute carrier family 39 member 1)
- SNX11 (sorting nexin 11)
- MGST1 (microsomal glutathione S-transferase 1)
- SRA1 (steroid receptor RNA activator 1)
- RGS5 (regulator of G protein signaling 5)
- MED31 (mediator complex subunit 31)
- TMA7 (translation machinery associated 7 homolog)
